Organism: Homo sapiens
Source: Enrichr library LINCS L1000 Chem Pert
Set type: genes differentially expressed after treatment with a drug or compound
Resource: https://clue.io/

Up-regulated or higher (24):
C5, APBB2, UBE2C, CDH3, HTR2C, IL22RA1, BEX4, MNAT1, ARHGAP11A, HTR3A, ITPR1, TCP11L1, SQLE, PPP2R5D, DEFB1, IDH2, COPS8, ASRGL1, MPP3, FGFR4, CYP2E1, ZNF821, ADH5, GM2A

Down-regulated or lower (14):
- ADAMTS7 (ADAM metallopeptidase with thrombospondin type 1 motif 7)
- ADRA1A (adrenoceptor alpha 1A)
- AQP1 (aquaporin 1 (Colton blood group))
- BLK (BLK proto-oncogene, Src family tyrosine kinase)
- CCL19 (C-C motif chemokine ligand 19)
- CD8B (CD8 subunit beta)
- DPY19L2P2 (DPY19L2 pseudogene 2)
- ENSA (endosulfine alpha)
- ERAP1 (endoplasmic reticulum aminopeptidase 1)
- FBXW7 (F-box and WD repeat domain containing 7)
- GJB5 (gap junction protein beta 5)
- GP2 (glycoprotein 2)
- LINC01565 (long independently transcribed non-coding RNA 1565)
- SLC35F6 (solute carrier family 35 member F6)

Gene set: CPC001 PC3 6H-tyrphostin ag 1478-10.0
